ABL1 CPC013 SKB 24H:BRD-K97056771-001-05-7:10
Homo sapiens, KEA3, L1000FWD kinase drug targets library

Content: genes that change under drugs that target the kinase (L1000)

Genes (445):
ABCA1, ABHD4, ACAT2, ACSL1, ACTN4, ADCY7, ADGRG6, AHNAK2, AK1, AKR1B10, ALDH1A3, ALOX5AP, ANK2, ANO1, ANXA9, APBB2, APOC2, APOD, ARFGEF1, ARG1, ARHGEF3, ARMCX2, ASPA, ATP13A3, ATP5F1D,
AUTS2, AVPI1, BANK1, BBX, BCL11A, BIRC5, BPIFA1, CA11, CACNB2, CALHM2, CAP1, CAPN3, CARTPT, CCL20, CCND1, CCR2, CCT6A, CD200, CD24, CD40, CD53, CD59, CDC20, CDC25B, CDH2,
CEACAM5, CEMIP, CES1, CFLAR, CHD1L, CHD7, CHN2, CHST2, CIAO3, CLCA1, CLDN18, CLDN5, CLIC4, COL10A1, CRIM1, CRIP1, CRISP3, CRISPLD2, CRYAB, CSGALNACT1, CSRP1, CSTA, CTBP2, CTDSP2, CTDSPL2,
CTH, CTSB, CTSE, CXCL10, CXCL12, CXCL14, CXCL6, CXCL8, CXCL9, CYP1B1, CYP3A5, CYP51A1, DACH1, DBI, DCBLD2, DCTD, DCUN1D4, DDX17, DDX21, DDX3Y, DEFA5, DEFB4A, DHCR24, DHCR7, DKC1,
DLK1, DNAJA1, DNAJC12, DONSON, DPP4, DST, DUOX2, DUSP6, DUT, EDNRA, EEF1AKMT3, EFEMP1, EGR1, EIF1AY, ELMO1, ELOVL5, EMP3, ENDOG, EREG, ESRP1, ESRP2, ETNK1, FABP4, FAM117A, FAM171A1,
FAM50A, FAP, FBN1, FBN2, FBXO21, FEZ2, FGFR2, FILIP1L, FLNA, FUCA1, G0S2, GALC, GARRE1, GAS7, GATA6, GATM, GGCT, GNG12, GNS, GOLIM4, GPC3, GPI, GPM6B, GPR171, GPX2,
GPX3, GSN, GSTA4, GSTM3, HBB, HGF, HHEX, HLA-B, HLA-DRA, HLA-G, HMGCS1, HOPX, HOXB6, HPRT1, HSPD1, HTRA1, ICAM1, ID1, IDI1, IFI27, IFT57, IGFBP1, IGFBP5, IGFBP7, ILK,
IMPA2, INSIG1, IPO5, IPO7, IRAK1, ISG20, ITGB1BP1, ITM2A, ITPR1, JAG1, JCHAIN, JUNB, JUND, KANK1, KCNJ15, KCNK3, KCNK5, KCTD12, KCTD5, KDM5D, KHDRBS3, KIF14, KLF4, KRT19, KYNU,
LAPTM4B, LCP2, LDLR, LGALS4, LPL, LRRC17, LTBP1, LXN, MACROH2A1, MAFF, MAGED1, MAOA, MAP4K4, MARCHF6, MCM4, MEIS1, MELK, MFAP3L, MFAP5, MGAM, MMP1, MMP11, MMP12, MMP7, MMRN1,
MPO, MPP1, MPRIP, MPZL2, MRPL15, MSMO1, MSX1, MTHFD1, MTSS1, MUC16, N4BP2L2, NDRG1, NEBL, NEFL, NETO2, NME1, NOP16, NOX4, NPY1R, NR0B1, NR4A2, NR4A3, NRGN, NRIP3, NRP1,
NTRK2, NUSAP1, NUTF2, OAS1, OAT, OLFM4, OLR1, OS9, OXA1L, PAICS, PALMD, PARP2, PBXIP1, PCOLCE2, PCSK1, PDZRN3, PECAM1, PENK, PER1, PFN2, PGK1, PHLDA1, PIK3CA, PIK3IP1, PIP,
PIP4K2C, PKP1, PLAAT3, PLAT, PLAUR, PLEKHA5, PLEKHB1, PLN, PLOD2, PLPP3, PLPPR1, PLS3, PLSCR3, PNN, POGLUT2, POSTN, PPP1R13B, PPP1R14B, PPP2CB, PPP3CA, PRDX2, PRKACB, PRKAR1A, PRKX, PSMB4,
PSMD2, PTGDS, PTGER2, PTGER4, PTGS1, PUDP, PXMP2, QPCT, R3HDM2, RAB27A, RAB31, RAB33A, RBPMS, RCAN1, RGS1, RHOBTB1, RHOD, RNH1, RPL10, RPS4Y1, RRS1, S100A10, S100A12, S100A2, S100A7,
S100A9, S100B, S100P, SASH1, SCD, SCGB1A1, SCGB2A1, SCN3A, SCPEP1, SDC1, SDC4, SEC22B, SEL1L3, SEMA6A, SERINC5, SERPINB3, SERPINB9, SET, SFRP1, SH3BGRL, SIDT2, SIK1, SLC12A2, SLC1A1, SLC20A1,
SLC22A4, SLC35E1, SLC44A4, SLC5A3, SLC6A14, SLC75A1, SLIRP, SMTN, SNAP23, SOCS2, SOD2, SORBS1, SORBS2, SORBS3, SPARC, SPINK4, SPINT2, SQLE, SRGN, SRM, SRSF6, STUB1, SULF1, SYBU, SYNCRIP,
SYNJ2, SYT17, TACC1, TACSTD2, TAF15, TBC1D31, TCEA2, TCEAL9, TES, TFAP2B, TFF1, TFPI, TFPI2, THBS1, TIMM13, TIMP3, TJP2, TLR2, TLR4, TM4SF1, TM4SF4, TMEM123, TMEM176B, TMEM255A, TMEM47,
TMEM50A, TMEM97, TMX4, TNFAIP6, TNFAIP8, TNFRSF12A, TNFSF10, TNFSF13, TNNC1, TNPO1, TOP2A, TPM1, TPSAB1, TPSB2, TRD, TRDV3, TREM1, TRIM8, TRPC1, TRPS1, TSLIG3A, TSPAN31, TSPAN7, TUBB4B, TUG1,
TXNIP, TYMS, UBE2A, UPP1, UQCRC1, UTS2, VCAN, VWA5A, WBP11, WT1, WWOX, XIST, XPO7, YWHAB, ZBTB16, ZMYND8, ZNF395, ZNF586, ZNF652, ZNF91
